Organism: Homo sapiens
Source: Harmonizome dataset Tahoe Therapeutics Tahoe 100M Perturbation Atlas
Set type: drug perturbation
Association: gene-drug perturbation associations by differential expression of gene following drug perturbation
Measurement: gene expression by RNA-seq

Increased expression (100):
- APOB (apolipoprotein B)
- IGF2 (insulin like growth factor 2)
- VCL (vinculin)
- BCL2L1 (BCL2 like 1)
- ARHGAP9 (Rho GTPase activating protein 9)
- ITGB1 (integrin subunit beta 1)
- TRIM26 (tripartite motif containing 26)
- A2M (alpha-2-macroglobulin)
- NRIP1 (nuclear receptor interacting protein 1)
- ITGA2 (integrin subunit alpha 2)
- IGFBP1 (insulin like growth factor binding protein 1)
- GPAM (glycerol-3-phosphate acyltransferase, mitochondrial)
- ITGAV (integrin subunit alpha V)
- MAP4K4 (mitogen-activated protein kinase kinase kinase kinase 4)
- SERINC1 (serine incorporator 1)
- CFB (complement factor B)
- PLAC8 (placenta associated 8)
- SORL1 (sortilin related receptor 1)
- TNFSF14 (TNF superfamily member 14)
- SELENOP (selenoprotein P)
- VIL1 (villin 1)
- DNAH17 (dynein axonemal heavy chain 17)
- ARHGEF18 (Rho/Rac guanine nucleotide exchange factor 18)
- LRRTM4 (leucine rich repeat transmembrane neuronal 4)
- KIF5B (kinesin family member 5B)
- SMAD3 (SMAD family member 3)
- APP (amyloid beta precursor protein)
- RSU1 (Ras suppressor protein 1)
- EFNA1 (ephrin A1)
- MRTFA (myocardin related transcription factor A)
- PDLIM5 (PDZ and LIM domain 5)
- AOPEP (aminopeptidase O (putative))
- BCAR3 (BCAR3 adaptor protein, NSP family member)
- CPEB4 (cytoplasmic polyadenylation element binding protein 4)
- ELF2 (E74 like ETS transcription factor 2)
- SCD (stearoyl-CoA desaturase)
- MICAL3 (microtubule associated monooxygenase, calponin and LIM domain containing 3)
- DOCK5 (dedicator of cytokinesis 5)
- HNMT (histamine N-methyltransferase)
- ZC3HAV1 (zinc finger CCCH-type containing, antiviral 1)
- RPS27A (ribosomal protein S27a)
- HSPA8 (heat shock protein family A (Hsp70) member 8)
- UBC (ubiquitin C)
- ITSN2 (intersectin 2)
- ABCA5 (ATP binding cassette subfamily A member 5)
- PITPNB (phosphatidylinositol transfer protein beta)
- ATP2A2 (ATPase sarcoplasmic/endoplasmic reticulum Ca2+ transporting 2)
- STAT3 (signal transducer and activator of transcription 3)
- HGD (homogentisate 1,2-dioxygenase)
- MYH9 (myosin heavy chain 9)
- SYNJ2 (synaptojanin 2)
- CSGALNACT2 (chondroitin sulfate N-acetylgalactosaminyltransferase 2)
- DHRS3 (dehydrogenase/reductase 3)
- RELL1 (RELT like 1)
- NABP1 (nucleic acid binding protein 1)
- UQCC1 (ubiquinol-cytochrome c reductase complex assembly factor 1)
- LMO7 (LIM domain 7)
- GAREM1 (GRB2 associated regulator of MAPK1 subtype 1)
- UBASH3B (ubiquitin associated and SH3 domain containing B)
- MARCHF3 (membrane associated ring-CH-type finger 3)
- FGA (fibrinogen alpha chain)
- SFPQ (splicing factor proline and glutamine rich)
- SARNP (SAP domain containing ribonucleoprotein)
- SPSB1 (splA/ryanodine receptor domain and SOCS box containing 1)
- IFFO2 (intermediate filament family orphan 2)
- CTNND1 (catenin delta 1)
- PTPRN2 (protein tyrosine phosphatase receptor type N2)
- GLIPR1 (GLI pathogenesis related 1)
- RPS3A (ribosomal protein S3A)
- SENP6 (SUMO specific peptidase 6)
- MYO1E (myosin IE)
- ALS2 (alsin Rho guanine nucleotide exchange factor ALS2)
- ORM1 (orosomucoid 1)
- PCM1 (pericentriolar material 1)
- WASL (WASP like actin nucleation promoting factor)
- XPC (XPC complex subunit, DNA damage recognition and repair factor)
- TPM1 (tropomyosin 1)
- RPRD1B (regulation of nuclear pre-mRNA domain containing 1B)
- CDK13 (cyclin dependent kinase 13)
- PHF14 (PHD finger protein 14)
- ZBTB44 (zinc finger and BTB domain containing 44)
- CUL3 (cullin 3)
- DNAJB6 (DnaJ heat shock protein family (Hsp40) member B6)
- RBBP6 (RB binding protein 6, ubiquitin ligase)
- RAPH1 (Ras association (RalGDS/AF-6) and pleckstrin homology domains 1)
- RNGTT (RNA guanylyltransferase and 5'-phosphatase)
- TBX3 (T-box transcription factor 3)
- YLPM1 (YLP motif containing 1)
- MORF4L1 (mortality factor 4 like 1)
- PHACTR2 (phosphatase and actin regulator 2)
- IL4R (interleukin 4 receptor)
- ELOF1 (elongation factor 1)
- HSD17B2 (hydroxysteroid 17-beta dehydrogenase 2)
- AHNAK (AHNAK nucleoprotein)
- IL13RA1 (interleukin 13 receptor subunit alpha 1)
- RAPGEF6 (Rap guanine nucleotide exchange factor 6)
- MCL1 (MCL1 apoptosis regulator, BCL2 family member)
- SKI (SKI proto-oncogene)
- ITPRID2 (ITPR interacting domain containing 2)
- NFATC3 (nuclear factor of activated T cells 3)

Decreased expression (100):
- SERPINA1 (serpin family A member 1)
- SERPINE1 (serpin family E member 1)
- FNDC3B (fibronectin type III domain containing 3B)
- MT2A (metallothionein 2A)
- GAPDH (glyceraldehyde-3-phosphate dehydrogenase)
- PLOD2 (procollagen-lysine,2-oxoglutarate 5-dioxygenase 2)
- ROBO1 (roundabout guidance receptor 1)
- NDRG1 (N-myc downstream regulated 1)
- HSP90B1 (heat shock protein 90 beta family member 1)
- C3 (complement C3)
- IGF2BP2 (insulin like growth factor 2 mRNA binding protein 2)
- TIMP1 (TIMP metallopeptidase inhibitor 1)
- P4HA1 (prolyl 4-hydroxylase subunit alpha 1)
- APOA2 (apolipoprotein A2)
- SERPINA3 (serpin family A member 3)
- FTL (ferritin light chain)
- ELL2 (elongation factor for RNA polymerase II 2)
- AKAP12 (A-kinase anchoring protein 12)
- ENO1 (enolase 1)
- PLIN2 (perilipin 2)
- MARCKS (myristoylated alanine rich protein kinase C substrate)
- ERO1A (endoplasmic reticulum oxidoreductase 1 alpha)
- RPS6 (ribosomal protein S6)
- AHSG (alpha 2-HS glycoprotein)
- HMGA1 (high mobility group AT-hook 1)
- DDIT4 (DNA damage inducible transcript 4)
- LRMDA (leucine rich melanocyte differentiation associated)
- WDR45B (WD repeat domain 45B)
- DTNA (dystrobrevin alpha)
- GMDS (GDP-mannose 4,6-dehydratase)
- EHBP1 (EH domain binding protein 1)
- TPT1 (tumor protein, translationally-controlled 1)
- PARD3 (par-3 family cell polarity regulator)
- FMNL2 (formin like 2)
- P4HB (prolyl 4-hydroxylase subunit beta)
- RPLP0 (ribosomal protein lateral stalk subunit P0)
- GOLGA4 (golgin A4)
- INSIG2 (insulin induced gene 2)
- PEG3 (paternally expressed 3)
- GNAS (GNAS complex locus)
- GBE1 (1,4-alpha-glucan branching enzyme 1)
- ASPH (aspartate beta-hydroxylase)
- PTTG1IP (PTTG1 interacting protein)
- EXT1 (exostosin glycosyltransferase 1)
- TMSB10 (thymosin beta 10)
- PTBP3 (polypyrimidine tract binding protein 3)
- NEDD9 (neural precursor cell expressed, developmentally down-regulated 9)
- HELZ (helicase with zinc finger)
- HSPA5 (heat shock protein family A (Hsp70) member 5)
- MAN1A1 (mannosidase alpha class 1A member 1)
- RPS24 (ribosomal protein S24)
- HIVEP2 (HIVEP zinc finger 2)
- RPL35A (ribosomal protein L35a)
- SAMD4A (sterile alpha motif domain containing 4A)
- ACSL4 (acyl-CoA synthetase long chain family member 4)
- ZMYND8 (zinc finger MYND-type containing 8)
- RPL11 (ribosomal protein L11)
- ESYT2 (extended synaptotagmin 2)
- UBA6 (ubiquitin like modifier activating enzyme 6)
- EML4 (EMAP like 4)
- PABPC1 (poly(A) binding protein cytoplasmic 1)
- RPS6KA3 (ribosomal protein S6 kinase A3)
- ATXN1 (ataxin 1)
- MAP4K3 (mitogen-activated protein kinase kinase kinase kinase 3)
- LOC112694756 (uncharaterized LOC112694756)
- EPAS1 (endothelial PAS domain protein 1)
- RPLP1 (ribosomal protein lateral stalk subunit P1)
- LDHA (lactate dehydrogenase A)
- TRIO (trio Rho guanine nucleotide exchange factor)
- MAML2 (mastermind like transcriptional coactivator 2)
- HSP90AA1 (heat shock protein 90 alpha family class A member 1)
- FBXO42 (F-box protein 42)
- RACK1 (receptor for activated C kinase 1)
- RPS8 (ribosomal protein S8)
- PKM (pyruvate kinase M1/2)
- FHIP1A (FHF complex subunit HOOK interacting protein 1A)
- RPLP2 (ribosomal protein lateral stalk subunit P2)
- NIPBL (NIPBL cohesin loading factor)
- TBC1D8 (TBC1 domain family member 8)
- MSI2 (musashi RNA binding protein 2)
- SPTBN1 (spectrin beta, non-erythrocytic 1)
- RPL28 (ribosomal protein L28)
- MBNL1 (muscleblind like splicing regulator 1)
- ZNF292 (zinc finger protein 292)
- RNF19A (ring finger protein 19A, RBR E3 ubiquitin protein ligase)
- NEDD4L (NEDD4 like E3 ubiquitin protein ligase)
- ITPR2 (inositol 1,4,5-trisphosphate receptor type 2)
- PSME4 (proteasome activator subunit 4)
- FBF1 (Fas binding factor 1)
- NGLY1 (N-glycanase 1)
- RPL31 (ribosomal protein L31)
- ATP10A (ATPase phospholipid transporting 10A (putative))
- KTN1 (kinectin 1)
- WDFY2 (WD repeat and FYVE domain containing 2)
- RPS14 (ribosomal protein S14)
- SEC31A (SEC31 homolog A, COPII component)
- RPL26 (ribosomal protein L26)
- BNIP3 (BCL2 interacting protein 3)
- FAM13A (family with sequence similarity 13 member A)
- RPL34 (ribosomal protein L34)

Gene set: Econazole_HepG2/C3A
Econazole perturbation in HepG2/C3A cell line (Tahoe Therapeutics)
